ZNF136
Homo sapiens, CM4AI KOLF21J CRISPRi Gene Perturbation Atlas, Harmonizome

Up-regulated genes (200):
ABCA9, ABCG5, ADH1A, ADRB1, ALDH3B1, ANGPTL8, ANKRD30A, ANKRD55, ANXA13, ANXA8, ARMC12, ASTL, ATOH1, BCAS1, BEST3, C10orf105, C1QL2, C2orf78, C9orf152, CA12, CABP4, CADPS, CALCA, CAPSL, CASP4,
CBLN3, CCDC38, CCDC83, CD19, CD200R1, CD274, CELA2A, CELF3, CES4A, CFAP157, CFAP52, CFI, CHCT1, CLCA4, CMTR2, CNDP1, COL19A1, CRYBB3, CXCR6, DHH, DNAJC2, DUSP1, EIF4E1B, ELL3, EPX,
ETS1, EVPL, EVPLL, FBN2, FCN3, FGB, FGF3, FLYWCH1, FPR1, FRK, GALR2, GARIN6, GGA3, GIMAP1, GIPC3, GJD3, GOLGA7B, GPR52, GPT, GRIN1, GTF2A1L, HABP2, HECTD4, HHIPL2, HIRA,
HLA-DQB1, HNRNPU, HTR6, ICAM5, IGF2, IL1R1, IL1R2, INSRR, ITGAD, KCNIP3, KCNK3, KCNS2, KDM6A, KIF19, KRTAP7-1, LCN10, LDHAL6B, LILRB3, LONRF3, LRRC43, LRRC57, LRRIQ4, LY6G6C, LY6S, MAP3K19,
MARK1, MMP13, MOV10, MPL, MROH5, MTTP, MUC20, MYH13, NANOS3, NGB, NOTUM, NPHS2, NR2F2, NRG3, NSMF, NUGGC, NUPR1, NUTM2A, OCM, OR3A1, OR4D2, OR52P1, OR9Q1, OTP, P2RY6,
PARP9, PCDHGB5, PCED1A, PDC, PDYN, PEX5, PGBDF, PHACTR3, PLAAT1, PLXNB3, PODN, PPP1R3G, PRB4, PRSS54, PRSS55, PYROXD1, R3HDML, RAB6D, RAB7B, RAG1, RELN, RGPD4, RHCG, RHOJ, RIMBP2,
RNASE1, RSAD2, RSPO3, SAMD7, SCEL, SCGB3A1, SERPIND1, SLC16A9, SLC22A16, SLC32A1, SLC34A2, SLC39A12, SLC5A1, SLC6A12, SLFN14, SMIM8, SMPD1, SOX14, SPATA46, SPDYE9, SPMIP1, SRARP, ST6GALNAC1, STAP1, SULT1C4,
SVEP1, SYCP1, TBC1D3L, TBX5, TCEA2, THAP3, TMEM176B, TMEM254, TMEM26, TMPRSS7, TRIM63, TRPV3, UBOX5, UCN, UTS2R, VCX3B, VIT, VSX1, WNK4, WNT5A, ZBTB42, ZFP57, ZGRF1, ZNF831, ZRANB2
